Top Astrocyte-Expressed Genes In Humans And Mice PMID29892006
Mus musculus, Enrichr library HDSigDB Mouse 2021

Study: PMID:29892006
Set type: gene signatures collected for Huntington's disease research
Resource: https://www.hdinhd.org/

Genes (975):
Ppp2r5c, Hook3, Abcd3, Slc25a18, Kank1, Plekhb1, Bcan, Nedd4, Spred1, U2surp, Phip, Suclg1, Ttyh1, Rpn1, Dmtf1, Hspa9, Cachd1, Dnmt3a, Fat1, Gprc5b, Ghitm, Cnp, Tmem229a, Ppfia1, Prex2,
Syt11, Kdm5b, Psmd11, Rab31, Set, Nckap1, Tial1, Atp2b4, Pttg1ip, Tia1, Prnp, Limch1, Pamr1, Itpr2, Tsc22d3, Sdc2, Hmgcr, Atl2, Laptm4a, Mfap3l, Cds2, Gli3, Tug1, Usp24, Eps15,
Tor1aip2, Acsbg1, Nrxn1, Serinc3, Psmb1, Slco1c1, Aldh1l1, Tspan3, Abca1, Septin7, Lrig1, Msi2, Lxn, Calm2, Dld, Dusp6, Adh5, Luc7l2, Cox6b1, Trib2, Ddx6, Gapdhrt2, Tuba1a, Gnaq, Ncan,
Acsl3, Mib1, Top2b, Emp2, Tmem47, Slc14a1, Calu, Tcaf1, Calm1, Atp2c1, Gabrb1, Son, Tab2, Ywhaz, Dock1, Fut9, Abi2, Rhob, Tlcd1, Lsamp, Cpe, Efr3b, Camk2d, Ro60, Ctdsp2,
Ndufs1, Baz2b, Tgoln2, Ccnl1, Ranbp2, Pcdh10, Nlgn3, Etnppl, Il18, Luzp2, Sptbn1, Prpf8, Enah, Oat, Rpl9, Eef2, Srsf11, Mfge8, Srsf2, Tgfb2, Usp34, Luc7l3, Rbm25, Hopx, Pnisr,
Tmed5, Chrdl1, Asah1, Gpm6b, Add3, Zfp36, Kdm3a, Tmem59, Calr, Pfn2, Rbm26, Actg1, Lamp1, Plp1, Nr3c1, Mras, Aco2, Prkar1a, Ddah1, Usp47, Nwd1, Msmo1, Npc2, Acsl6, Abi1,
Aqp4, Wasf3, Rsrc2, Fam171b, St13, Skp1, Itm2b, Slc25a5, Mindy2, Smg1, Sash1, Ahcyl1, Mapk10, Dnm1l, Ptn, Cdc42bpa, Pum1, Prxl2a, Cntn1, Zfp36l2, Eif5, Ntsr2, Bzw1, Hsp90b1, Ktn1,
Slc41a1, Pou2f1, Lmbrd1, Aldh7a1, Tmed10, Zranb2, Rab2a, Ntrk3, Pgm1, Cspg5, Efemp1, Plod2, Hadha, Ncor1, Smarca2, Appl2, Btg2, Abat, Pbxip1, Itsn1, Dync1h1, Ddx5, Slc1a3, Itm2c, Nacc2,
Pbrm1, Zfp36l1, Epas1, Ifrd1, Acaa2, Marcks, Scp2, Pkm, Cyria, Dynll1, Pdk4, Hspd1, Nfia, Luc7l, Vim, Sik3, Emc7, Taok1, Dhx9, mt-Nd2, Hectd1, Gldc, Arglu1, Caprin1, Tpi1,
Srsf7, Ccdc88a, Tiparp, Abhd4, Eef1a1, Pgk1, Myo6, Daam2, Aldh9a1, Nfib, Zhx3, Hsdl2, Hspa5, Sorl1, Idi1-ps1, Kcnj10, Ppp1r12a, Celf2, Etnk1, Slc27a1, Ppp1r3c, Itih3, mt-Cytb, Atrx, Ywhab,
Tra2b, Azin1, Ndufs2, Glud1, Sparcl1, Pdha1, Lrp1, Cd63, Mmd2, Trps1, Fmn2, Lrp4, Capza2, Selenot, Sox9, Rftn2, Slc30a10, Srp72, Lonp2, Rsf1, Sirpa, Tnrc6a, Gpd2, Fubp1, Akap9,
Fermt2, Dennd5a, Pdia6, Ubb, Fez1, Tnik, Pou3f3, Helz, Prdx1, Ube2d3, Nav2, Acap2, Rab14, Map1lc3b, Atp1b2, Mlc1, Rfx3, Brwd1, Crebbp, Selenop, Kcnn3, Cryab, Ssr1, Lifr, Hmgn3,
Hsp90aa1, Slc4a4, Grina, Slc38a3, Cpeb4, Add1, Id2, Ndrg2, Vcam1, Malat1, Dpysl2, Aldh6a1, Matr3, Bmpr1b, Slc25a4, Atp6v1a, Ntm, Mdm4, Snx5, Atp13a4, Ddx3y, Plpp3, Arhgef26, Kmt2e, Ubc,
Tef, Rev3l, Hsp90ab1, Pnpla8, Strbp, Myo10, Fyn, Adcy2, Vdac3, Aff4, Calm3, Trim9, Aplp2, Nptn, Gatm, Dkk3, Rps4x, Tpr, Nsd1, S100b, Fgfr3, Tfrc, Zfr, Hapln1, Sgip1,
Rpn2, Arap2, Atp6ap2, Mapk1, Pcm1, Elovl5, Dab1, Alcam, Pura, Pmm1, Chd6, Arnt2, P4ha1, Abcd2, Ywhae, Gsk3b, Arhgap21, Trim2, Uqcrc2, Myo9a, Smpdl3a, Notch2, Erbin, Phgdh, Ptpra,
Ctsd, Wdr26, Mon2, Tmsb4x, mt-Nd4, Dio2, Ldha, Egr1, Cspp1, Phka1, Nebl, Fth1, Larp1, Kmt2a, Nf1, Papola, Prdx6, Cdc42, Nipbl, Serpine2, Idh1, Cd81, Apod, Camk2g, Pon2,
Sh3glb1, Rbbp4, Serinc1, Gnb1, Chd8, Kif1a, Pde4b, Hmgcs1, Gpam, Wdr1, S100a16, Soat1, Osbpl1a, Fam120a, Gtf2i, Rabep1, Mdn1, Hsd17b4, Ctnna1, Ndrg4, Mtpn, Ugp2, Yme1l1, Rimklb, H2az2,
Mgll, Phyhipl, Rbbp6, Rpl13a, Abr, Cyfip1, Nfat5, Fos, Dusp1, Celf1, Slc39a12, Zc3h7a, Spire1, Tmem245, Sfxn1, Atf7ip, Zdhhc21, Usp9y, Slc20a1, Ckap5, Saraf, Dync1i2, Ptprg, Nxf1, Slc44a1,
Ptprz1, Hnrnpk, Tnks2, Nucleolin, Ptch1, Aplp1, Sh3bgrl, mt-Co1, Ptprf, Gpr37l1, Scg3, Hnrnpa3, Aldoa, Lgr4, Capn2, Sat1, Npc1, Agt, Wsb1, F3, Septin3, Itga6, Ppp1cb, Csl, Axl,
Cdh2, Lin7c, Bmpr2, Slc6a11, Rora, Abhd3, Sparc, Plxnb1, Snx3, Sema6d, Psmd1, Ewsr1, Ctnnb1, Chl1, Nisch, Ntrk2, Ppp2r2b, Cat, Megf10, Hif1a, Mga, Srgap3, Slc7a11, Wdfy3, Rbm39,
Mapre1, Kif1b, Ptbp2, Eif4a2, Ptprs, Map4k4, Tasor, Tjp1, Igdcc4, Psap, Tob1, Gabbr1, Dock7, Rhobtb3, Coxfa4, Slc6a1, Anxa5, Slc48a1, Impact, Ccnl2, Nhsl1, Paqr7, Ubr3, Ran, Pafah1b1,
Arpc2, Wnk1, Huwe1, Vps35, Arpp19, Fgd4, Neat1, Ubl3, Lap3, Gabrg1, Gnao1, Arl6ip1, Jkamp, Ssb, Hp1bp3, Cox4i1, Plcb1, Mgst1, Bpnt2, Clcn3, Ptpn13, Spag9, Ankrd12, Bhlhe40, Ckb,
Klf9, Septin2, Kif21a, Gng12, Ppm1k, Clasp1, Srek1, Jmjd1c, Neo1, Tmem170b, Map1b, Gpm6a, Ankrd17, Fabp5, Zeb2, Dlgap1, Lrrc58, Emc3, Golm2, Cnn3, Rnf20, Csnk1a1, Cd164, Mdh1, Agl,
Ppp1r15b, Eif4g3, Phlpp1, Sfpq, Zfand5, Tnpo1, Sdc4, Slc15a2, Eif3a, Rcn2, Sdcbp, Npm1, Irf2bp2, Tubb4b, Gm2a, Omg, Mapre2, Srsf6, Hspa8, Csrp1, Slitrk2, Spcs1, Ldhb, Chd9, Srsf3,
Copb1, Igsf11, Oga, Ddx3x, Dclk1, Mertk, Leprot, Prdx3, Nucks1, Lix1, Oxct1, Hsd17b12, Crim1, Pfkm, Eno1b, Papolb, Ecpas, Cltc, Rab6a, Arf4, Fgfr2, Ndufa5, Glul, Pcdh9, Sf3b2,
Vcan, Selenok, Ubr4, Pmp22, Il6st, Atp5pb, Rsrp1, Ctsb, Sod1, Atrn, Rpl7, Sec62, Tmx3, Mycbp2, Zmynd11, Ptk2, Cdh10, Farp1, Mat2a, Sorbs1, Gja1, Lamp2, Lgi1, Cdc50a, Itgav,
Map2, Aldoc, Hepacam, Slc25a3, Syne1, Dner, Atxn2, Ipo9, Tpm3, Srrm1, Ubxn4, Ophn1, Jun, Ppt1, Med13, Hnrnpu, Ago3, Dnaja1, Clstn1, Canx, Apc, Tax1bp1, Camsap2, Maob, Dctn4,
Slc7a2, Gstm2, Ppia, Hnrnph1, Atp2a2, Ppp2r1a, Rfx4, Dmd, Birc6, Rps11, mt-Nd5, Cdc42ep4, Srpk2, Wls, Atp6ap1, Slc1a4, Ubn2, Agpat5, Gria2, Nsdhl, Maged1, Pdha2, Dag1, Trip11, Ppargc1a,
Tpp1, Cldnd1, Tcf7l2, Tmbim6, Septin8, Pax6, Tmem106b, Brd8, Bclaf1, Rida, Nipsnap2, Acss1, Ankrd11, Tsc22d1, Ssr3, Kidins220, Cbs, Pja2, Park7, Phkb, Lrpap1, Dock4, Tm9sf2, Ivd, Timp3,
Klhl24, Chn1, Zeb1, Ube2b, Tns3, Gjb6, Septin11, Rtn4, Jak1, Macf1, Rab10, Mast4, Ccn1, Marchf6, Setd5, Ttc14, Dtna, Pdlim5, Glg1, Asrgl1, Cdip1, Psd3, Psd2, Id4, Nfe2l2,
Gdi2, Btg1, Slc25a36, mt-Nd1, Sqle, Sel1l, Rab18, Slc1a2, Ptp4a1, Ogt, Golgb1, Spry2, Acadm, Stt3b, Elmo2, Selenof, Fdft1, Ddx17, Scrg1, Arhgap5, Chd2, Srp14, Ctnnd2, Pygb, Ddhd1,
Fgd6, Nudt3, B2m, Myl6, Tubb2a, Fgfr1, Padi2, Cadm1, Adhfe1, Tubb2b, Pla2g7, Mark3, Fabp7, Gpc5, Rack1, Zkscan1, Nktr, Clu, Map4, Rpl4, Arl8b, Fam107a, Thoc2l, Eps8, Rasa2,
Fam168a, Srsf5, Cxcl14, Slc3a2, Camk2n1, Asph, Hnrnpc, Clk4, Npepps, Tspan7, Npas3, Rtn3, S1pr1, Itgb8, Pcdh17, Chpt1, Itprid2, P4hb, Tril, Gtf3c2, Sf3b1, Ttc3, Efcab14, Specc1, Grm3,
Higd1a, Emc2, Prdx2, Mbnl1, Ubr5, Adcyap1r1, Ppp3ca, Ccnd2, Ncoa1, Tm9sf3, Naca, Sbno1, Vapa, Akt2, Actb, Ank2, Eif4g2, Fads1, Slc13a5, Ccnt2, Astn1, Dhrs3, Htra1, Pnn, Spen,
Crot, Lpp, Ccser2, Jam2, Id3, Dpp8, Mbnl2, Gabarapl2, Gna13, Cbx5, Elovl2, Hipk1, Sptan1, Cystm1, Mpc1, Ptma, Rpl3, Tnrc6b, Trip12, Tmod2, Hnrnpa2b1, Scara3, App, Rdx, Gstm5,
Herc1, Arhgef12, Hadhb, Zbtb20, Ncam1, Rhoa, Sec14l1, Psmc6, Rps9, Bptf, Mt3, Xist, Fnbp1, Clasp2, Fmnl2, Prrc2c, Smg7, Atad1, Gstm7, Csgalnact1, Sfxn5, Lhx2, Mkln1, Sort1, Csde1,
Rbm6, Bmp2k, Pitpnc1, Rorb, Ccdc50, Vdac2, Cldn10, Dhrs1, Dusp11, Fut8, Fosb, Ociad1, Dnajc3, Rdh11, mt-Nd6, R3hdm1, Psat1, Gas5, Spon1, Ednrb, Usp9x, Srrm2, Ezr, Rnf13, Setd2,
Nap1l1, Gabra2, Ago2, Clk1, Tnfrsf19, Srsf10, Pbx1, Nrcam, Sdha, Pank3, Paqr8, Ube2h, Lrrc8a, Apoe, Atp8a1, Cadm2, Tcf4, Ctsl, Nadk2, Klhl5, Hnrnpdl, Cst3, Chst2, Paics, Sqstm1,
Kmt2c, Dbi, Hmgb1, Gfap, Cnbp, Prpf38b, Tuba1b, Atp1a2, Gdi1, N4bp2l2, Egfr, Ash1l, Cd9, Tmem33, Sar1b, Cd47, Tecr, Xpo1, Uba1, Dazap2, Rbm5, Acox1, Eif1, Per3, Myorg
